LJP006 HA1E 24H-torin-1-0.12
Homo sapiens, Enrichr library LINCS L1000 Chem Pert

Set type: genes differentially expressed after treatment with a drug or compound
Resource: https://clue.io/

Up-regulated or higher (88):
ABCA1, ACTA2, ARID5B, ASPN, ATP9A, CAPG, CCNB1IP1, CCND1, CD44, CDKN1A, CEMIP, COCH, CTSK, CXADR, CYTH1, DAPK1, DLG3, DSP, DUSP4, EIF3F, ELF3, ETHE1, FAR2, GABRP, GADD45B,
GOLGA8H, GRN, GSDMB, H2AC25, HAUS4, HDAC9, HEBP1, HMGA2, HPGD, ID4, IER5, IGBP1, IMPDH2, INHBA, IPO7, IRS1, ITGB4, ITGBL1, KCNN4, LETMD1, LGR5, LINC00342, LTA4H, MACF1, ME3,
MMP11, MMP7, MOXD1, MYC, NCK1, NELL2, NEO1, NONO, NOP53, NPDC1, NSUN5P2, OLFM4, PABPC4, PGGHG, PGLS, PILRB, PLAU, PLPP2, PODXL, POSTN, PRR16, RPL36, SEMA3C, SFRP4, SLC25A6,
SNCA, SNHG32, SOX4, SULF1, SWAP70, SYNE2, TCEA2, TCF7L2, TGFB1I1, TMSB15A, TRIP6, VCAN, VPS51

Down-regulated or lower (129):
ABAT ACKR3 ACSL3 ADGRG1 ADI1 AFP AGT AHSG AK4 AKR1B10 ALDH1A1 ALDOC AMMECR1 APOA1 APOA2 APOB ARG2 ASNS ATP1A1 ATP6V1D BCAT1 BNIP3 CADM1 CCDC86 CCL2
CD58 CLU COMMD8 CRYAB CTSC CYP51A1 DBI DDIT4 DHCR24 DHCR7 EMP3 EPHX1 FABP5 FADS1 FADS2 FADS3 FAH FAM162A FKBP11 FKBP14 G3BP2 GALNT2 GCLM GGCX GLIPR1
GPX3 GSTA1 GSTM3 H2BC12 HILPDA HMGCS1 HSPA5 HSPB8 HYOU1 IDI1 IGFBP5 IL1R2 IL6ST INSIG1 ITGAE ITPR1 KCNK3 KDELR2 KDELR3 LEF1 LRIG1 LXN MAGT1 MAL MBP
ME1 MGP MIR22HG MLLT11 MSMO1 MT1X NAT1 NDRG1 P4HA2 PCP4 PDIA3 PEG10 PGK1 PGM1 PHGDH PIK3R3 PLOD2 PON2 PPIF PPP1R3C PRKCB PRUNE2 PSAT1 PSPH PTGDS
QPRT RDH11 RHOB S100A10 SC5D SCARB1 SCD SDF2L1 SEC22B SELENOT SERINC5 SERPINE2 SLC16A3 SLC26A2 SLC2A3 SLC39A14 SLC43A3 SLC7A11 SLC7A5 SORD SQLE SRPRB SSR1 TFRC TIMM17A
TMT1A TSLIG3A TSPAN13 UCHL3
